Gene set: Pasireotide (acetate)_HT-29
Species: Homo sapiens
Database: Harmonizome dataset Tahoe Therapeutics Tahoe 100M Perturbation Atlas
Description: Pasireotide (acetate) perturbation in HT-29 cell line (Tahoe Therapeutics)
Set type: drug perturbation
Association: gene-drug perturbation associations by differential expression of gene following drug perturbation
Measurement: gene expression by RNA-seq

Increased expression (100):
AHNAK, KRT8, CYP3A5, INTS6, KRT18, SMAD3, ASPH, SLC45A4, HNRNPA2B1, CTBP2, CD55, EEF1A1, ADARB1, SERPINA1, GCNT3, NTN4, PRR5L, MYH9, ZSWIM6, ATP1B1, RPS6, FOXO3, KLF5, LAMB3, DDX5,
HIVEP1, PLOD2, TNFRSF21, RNF213, SPTAN1, HIVEP2, GSN, CTNNA1, KRT19, EIF3A, LMO7, DCBLD2, MCL1, ERRFI1, VEGFA, MAML3, MYH14, KRT20, DSPP, SAMD4A, TXNIP, NPM1, HSPA8, PLEC, PPP1R15A,
PITPNC1, ACTN4, POF1B, RNASET2, ZC3HAV1, ANKRD11, PLK2, MSN, MYO10, SERTAD2, RPL18, SLC2A1, LMNA, MYO5B, PRKN, PRELID2, APLP2, BAIAP2L1, MKI67, P4HA1, SFPQ, APOL1, ITPRID2, EPS8L1, SYNE2,
RRBP1, FZR1, MMP7, HNRNPU, PLEKHA6, USP53, NABP1, IQGAP1, FOSB, ARHGEF28, DNAJC5, H1-4, SDC4, CCNYL1, MTMR10, FBXO11, ABTB2, MIDN, SOX4, TARS1, RPL3, HSPH1, ERN1, ATP2B4, DSG2

Decreased expression (100):
- FTL (ferritin light chain)
- GAPDH (glyceraldehyde-3-phosphate dehydrogenase)
- HSP90B1 (heat shock protein 90 beta family member 1)
- PDIA3 (protein disulfide isomerase family A member 3)
- FTH1 (ferritin heavy chain 1)
- RPLP1 (ribosomal protein lateral stalk subunit P1)
- GCLC (glutamate-cysteine ligase catalytic subunit)
- RPL35A (ribosomal protein L35a)
- TXNRD1 (thioredoxin reductase 1)
- PABPC1 (poly(A) binding protein cytoplasmic 1)
- RPL27A (ribosomal protein L27a)
- JMJD1C (jumonji domain containing 1C)
- RPL31 (ribosomal protein L31)
- LDHA (lactate dehydrogenase A)
- RPS13 (ribosomal protein S13)
- EIF1 (eukaryotic translation initiation factor 1)
- TMC5 (transmembrane channel like 5)
- RPS25 (ribosomal protein S25)
- LYZ (lysozyme)
- ROCK2 (Rho associated coiled-coil containing protein kinase 2)
- EXT1 (exostosin glycosyltransferase 1)
- POTEF (POTE ankyrin domain family member F)
- RAB7A (RAB7A, member RAS oncogene family)
- NF1 (neurofibromin 1)
- P4HB (prolyl 4-hydroxylase subunit beta)
- MBNL2 (muscleblind like splicing regulator 2)
- HSPD1 (heat shock protein family D (Hsp60) member 1)
- RPLP0 (ribosomal protein lateral stalk subunit P0)
- MBNL1 (muscleblind like splicing regulator 1)
- GFPT1 (glutamine--fructose-6-phosphate transaminase 1)
- SLC7A11 (solute carrier family 7 member 11)
- PDE4D (phosphodiesterase 4D)
- EPS8 (EGFR pathway substrate 8, signaling adaptor)
- PIK3C2A (phosphatidylinositol-4-phosphate 3-kinase catalytic subunit type 2 alpha)
- IARS1 (isoleucyl-tRNA synthetase 1)
- EXPH5 (exophilin 5)
- PTPN12 (protein tyrosine phosphatase non-receptor type 12)
- PELI1 (pellino E3 ubiquitin protein ligase 1)
- TBL1XR1 (TBL1X/Y related 1)
- ITPKC (inositol-trisphosphate 3-kinase C)
- MAP3K2 (mitogen-activated protein kinase kinase kinase 2)
- HSPA5 (heat shock protein family A (Hsp70) member 5)
- ARHGAP42 (Rho GTPase activating protein 42)
- NDRG1 (N-myc downstream regulated 1)
- SLC25A5 (solute carrier family 25 member 5)
- RPL39 (ribosomal protein L39)
- LOC112694756 (uncharaterized LOC112694756)
- HMGA1 (high mobility group AT-hook 1)
- PSME4 (proteasome activator subunit 4)
- PAN3 (poly(A) specific ribonuclease subunit PAN3)
- TPM4 (tropomyosin 4)
- RPS24 (ribosomal protein S24)
- AGR2 (anterior gradient 2, protein disulphide isomerase family member)
- TAF1D (TATA-box binding protein associated factor, RNA polymerase I subunit D)
- KPNB1 (karyopherin subunit beta 1)
- UBE2B (ubiquitin conjugating enzyme E2 B)
- SEC31A (SEC31 homolog A, COPII component)
- PTMA (prothymosin alpha)
- RPL37A (ribosomal protein L37a)
- NSMCE2 (NSE2 SUMO ligase component of SMC5/6 complex)
- EIF3H (eukaryotic translation initiation factor 3 subunit H)
- RPS16 (ribosomal protein S16)
- RPS5 (ribosomal protein S5)
- LGR4 (leucine rich repeat containing G protein-coupled receptor 4)
- FHL2 (four and a half LIM domains 2)
- ARHGEF12 (Rho guanine nucleotide exchange factor 12)
- ARPC2 (actin related protein 2/3 complex subunit 2)
- RPL11 (ribosomal protein L11)
- SMURF1 (SMAD specific E3 ubiquitin protein ligase 1)
- YWHAB (tyrosine 3-monooxygenase/tryptophan 5-monooxygenase activation protein beta)
- PLA2R1 (phospholipase A2 receptor 1)
- FAM91A1 (family with sequence similarity 91 member A1)
- ASH1L (ASH1 like histone lysine methyltransferase)
- AFF1 (ALF transcription elongation factor 1)
- MAL2 (mal, T cell differentiation protein 2)
- VDAC1 (voltage dependent anion channel 1)
- ACBD3 (acyl-CoA binding domain containing 3)
- ANXA11 (annexin A11)
- TJP1 (tight junction protein 1)
- WDR45B (WD repeat domain 45B)
- RPL30 (ribosomal protein L30)
- AKAP9 (A-kinase anchoring protein 9)
- ENO1 (enolase 1)
- RPS20 (ribosomal protein S20)
- SRRM2 (serine/arginine repetitive matrix 2)
- RHPN2 (rhophilin Rho GTPase binding protein 2)
- SELENOS (selenoprotein S)
- ST3GAL1 (ST3 beta-galactoside alpha-2,3-sialyltransferase 1)
- KLHL24 (kelch like family member 24)
- RPLP2 (ribosomal protein lateral stalk subunit P2)
- MACC1 (MET transcriptional regulator MACC1)
- RPS14 (ribosomal protein S14)
- HM13 (histocompatibility minor 13)
- ERO1A (endoplasmic reticulum oxidoreductase 1 alpha)
- DNAJC3 (DnaJ heat shock protein family (Hsp40) member C3)
- ATP5F1B (ATP synthase F1 subunit beta)
- GGNBP2 (gametogenetin binding protein 2)
- RPL13A (ribosomal protein L13a)
- N4BP2L2 (NEDD4 binding protein 2 like 2)
- NUP58 (nucleoporin 58)
